Organism: Mus musculus
Source: Enrichr library HDSigDB Mouse 2021
Set type: gene signatures collected for Huntington's disease research
Resource: https://www.hdinhd.org/

Genes (242):
Clec18a, Gria4, Bbox1, Slc47a1, Spock2, Xylt1, Igf2, Ism2, Sncaip, Smoc1, Itga2, Sntb1, Epha3, Serping1, Pmp2, Dact2, Kcnmb1, Arhgap19, Galnt18, Sox21, Scn1a, Tlr3, Ppp1r14c, Itprid2, Gria2,
Sparcl1, Plod2, Synm, Cdkn2b, Rhpn2, Lrp2, Myo7a, Hr, Efemp1, Ryr3, Rpe65, Lrrc3b, Slc18a1, Ifit2, Ednrb, Fgfr2, Stox1, Alox5, Lef1, Dmd, Tnfrsf11b, Atp13a4, Sgcd, P2rx7, Nr4a1,
Crispld1, Prdm1, Gabrb2, Lpar6, Nmnat2, Bche, Mpc1, Csrp2, Cd74, Has2, Grm7, Nxph1, Omg, Veph1, Myorg, Grem1, C1qtnf5, Phlda1, Tmtc2, Slx1b, Kcnn2, Slit2, Dnajc12, Ciita, Tfpi,
Plxdc2, Chst9, Pld5, Col8a1, Fam135b, Postn, Galnt17, Ccbe1, Rps6ka5, Plppr4, Gabrg3, Sox5, Rph3a, Lgi1, Col11a1, Fam81a, Scube2, Olfm1, Apcdd1, Apba1, Eci3, Scg3, Gprc5b, Amigo2, Rftn2,
Dlgap1, Qpct, Selenop, Map3k5, Hs3st1, Bco1, Plppr5, Tgfb2, Scnn1b, Gpnmb, Tyro3, Cd38, Tincr, Txlnb, Klf15, Fnbp1, Grik1, Pcdh9, Cbln4, Igfbp7, F11r, Plpp4, Hnmt, Cspg5, Syt17,
Fos, Pi15, Gbp2b, Tmem47, Pdgfra, Ptprz1, Cited1, Sepsecs, Dbx2, Ccdc190, Atp2b2, Tafa5, Gnao1, Pde3a, Sdk1, Vcam1, Bmp5, Timp4, Kcnf1, Cer1, Plekhh2, Lamp5, Gpx3, Syn2, Fcgr2b,
Paqr8, Nupr1, Mgll, Smoc2, Cdkl1, Nxph3, Gab1, Hey1, Col5a2, Cobl, Slc1a4, Sat1, Tmem231, Itgav, Serpine2, Rtn1, Tspan7, Spata13, Igsf11, Wee1, Slc7a11, Nkain4, Itgb5, Pdlim3, Zfpm2,
Rasgrf1, Rorb, Dock4, Angptl1, Otx2, Gdnf, Best3, Ano1, Stat2, Luzp2, Cntnap3, Sema5b, Nkd1, Pde4b, Rnd2, Slco1c1, Dpp10, Ank1, Dach1, Pcdh8, Kcnk10, Adm, Prickle1, Papln, Enpp2,
Lrrtm4, Rap1gap2, Neb, Sytl2, Fabp5, Col9a1, Trpm8, Fabp7, Olig1, Cldn11, Myo1e, Gabrq, Fibin, Vsig10l, Pcdh10, Grin2b, Adamts16, Grik4, Atp1b2, Tm4sf1, Slc4a4, B3gat2, Actn2, Fgf1, Col16a1,
Ptprt, Tpp1, Dipk1c, Lpl, Col14a1, Ccl2, Gpr88, Btn2a2, Gabbr2, Pde2a, Pced1b, Lhfpl3, Phkg1, A2m, Cdh20, Efna1, Mfap3l

Gene set: FOXP1 Down-Regulated Genes In Human Neural Cells GSE62718
Study: GSE62718
